Set: SEP-227900
Species: Homo sapiens
Database: Enrichr library LINCS L1000 Chem Pert Consensus Sigs
Set type: genes differentially expressed after treatment with a drug or compound
Resource: https://maayanlab.cloud/sigcom-lincs/#/Download

Up-regulated or higher (248):
SCAF4, TAC1, UFC1, DMD, C2CD2, MMP2, METTL9, CXCL14, CYP4B1, NCAPD3, FLRT2, OXA1L, PIK3C2B, GAREM1, SV2C, PCSK5, ZBTB20, SNRK, LSM5, LAMB1, PLXDC1, CDK2, ELAC2, MCAM, HSPA1A,
SEC14L1, NUDT9, CDH5, NAA16, MGLL, ASXL2, NOTCH2NLA, REEP1, DDX39A, MYOF, ABCC5, FEN1, ADIRF, GABRE, PHIP, CDKN2C, LPCAT1, HERC2, FBXW12, CASP10, ARHGDIB, KIF23, PNMA8A, L1CAM, NPIPB3,
DOCK9, KAZN, ZNF721, HOXC10, PKIA, CHST15, FZD10, IGF1, CLIC5, PCLAF, MEOX2, MGP, LONP2, HERC1, HAUS2, NOP56, SLC26A2, ZNF160, ENPEP, HSPA8, TBC1D2B, CHRDL1, NOLC1, SMC1A, NLGN4X,
SLC20A1, PDE10A, OPN3, SYNM, MPPED2, AKAP12, EPHB2, EEF1A2, NAT1, EIF3A, GOLGA8H, ARNT2, ADGRF5, CFI, RBM15, SLC2A5, TAF1D, MPZL2, RTN2, TARP, POLR3E, MSANTD2, LAMP5, FRY, PNN,
TRIM9, FANCI, RGCC, FANCL, NXF1, ABCA3, PDE4B, CYP3A5, MUC16, KMT2A, SERTAD2, JMJD6, THAP11, LAMA4, KLK10, LXN, RREB1, CXCL6, TFAP2C, PBX3, TTC28, BGN, ACAT2, FGFR2, LMO2,
CDH6, DAXX, MSLN, CHTOP, POLE2, AQP3, AFF1, PXDN, LRP4, LAMA5, PCNA, REV1, HIC2, KCTD12, HNRNPA2B1, FOXO1, NPTX2, RAPGEF5, RBM26, EPHA2, MAST4, HNRNPM, CD93, ITIH5, CNOT4,
NNMT, CD40, SCRIB, GUSB, TACC2, LY6E, C7, NCOA6, SORL1, HOXB2, PPP1R13B, LGALS3BP, DDX3X, ATXN7, NELL2, EEF1D, COL9A3, NPAS2, HOXB7, EXOC7, CDKN1B, TIAL1, MTUS1, TENT4A, SYNPO,
TSPAN12, COL4A2, FGFR1, MPO, STK17A, SASH1, MAF, SRGN, LTBP2, HOXC6, PELI1, SPOCK2, GOLGA8A, ZC3HAV1, DCHS1, ADGRL2, SLC30A1, MCM7, VWF, PUF60, DOCK4, GTSE1, NES, PDZD2, GAB2,
MID1, TRAPPC3, UCP2, ELANE, POLR3B, SYBU, SPP1, FOXJ3, TYMS, HNRNPA1, SLIT2, CDC25A, ADGRG6, NID1, BACH2, NRCAM, FLT1, MYH10, PPT2, ATP1A2, CREBBP, STAB1, TMEM100, MFAP2, DLD,
ARID1A, MAGEA3, NBPF10, ARAP3, RBM6, PRRC2C, MTHFD1, FKBP4, IL11RA, PI4KA, NR2F2, MCL1, CNDP2, LPL, HEATR1, SPON1, TIAM1, RUNX3, RBM34, ZNF512B, MACF1, RGS5, SMARCC2

Down-regulated or lower (248):
TSPAN31, CD52, SH3GLB2, STK38L, MRPS16, TAF10, GLS, R3HDM4, TNIP1, CD9, LEFTY1, ACTB, ATF3, METRN, F3, ASPH, TREM1, AMIGO2, MYO6, TNFRSF12A, CAPG, MRPS12, ECM1, CD59, TMEM158,
TUBB2A, MICAL2, LCK, NINJ2, SLC67A1, IGFBP6, GBE1, MRPL23, PSAP, DDIT4, CLDN8, DSP, POLR2E, KRAS, UCHL1, CAPNS1, RCAN1, PHLDA2, SEMA3C, CXCL5, PEG10, LMOD1, CCL18, AKIRIN1, TOX,
UQCRC1, LBH, LOX, HPRT1, CTSV, CTSB, CRIP1, RELB, CDC34, SLC47A1, ZDHHC4, BSG, CTSZ, VEGFC, MYLK, E2F2, PTX3, POLR2L, PADI2, SDC4, SERPINF1, EPHX1, TOX3, ADM, CHI3L1,
NR4A1, CD44, TYRP1, SLC1A1, GPX1, AFP, IDO1, ARPC4, CLEC7A, TPM4, CDH1, ICAM1, ZFP36L1, VSNL1, ANXA5, CXCL3, HSPA2, APOA2, TSPAN4, DACT1, TXNDC9, STK39, ESD, CST3, CST1,
GPC4, MS4A1, POLR2I, TUFT1, SMARCA1, LYRM4, BIK, CLIC3, TIMP3, S100A10, NRN1, SAT1, CTSH, IL7R, CXCL2, CD84, FST, DEPTOR, EFHD1, HLA-A, S100A2, EPB41L4B, NPR3, GALNT3, PLPP3,
CHAC1, IGFBP5, CSTB, AK4, ST18, PRR16, GADD45B, PFKL, GCHFR, MREG, JAG1, CAMK2N1, PMEL, TSPAN5, CDC20, NQO1, TNFRSF11B, TGFBI, SPIB, ALDOA, SIRT3, LTBP1, CNN2, LST1, ATP6V1D,
HACD1, LTF, GNG11, GOLT1B, DUSP5, CEMIP, GPX4, PGAM1, IFI30, CXCL9, TPSAB1, MAN2A1, CDC37L1, GM2A, RBP4, RBM47, SATB2, SERPINI1, STC1, KDM5D, RNF141, REEP5, EREG, PFN1, AGT,
DHRS7, BAMBI, LGALS3, CCL20, BAG2, FGR, AREG, LRRC15, DAD1, CORO1C, NEBL, MSMO1, IFITM3, IFITM2, QPCT, MUC1, TPSB2, CKB, NRIP3, AHSG, RIOK3, NUPR1, POLD4, FABP7, SLC39A14,
HAS2, CRYL1, ALDH2, SH3BGR, IFITM1, HNMT, COPE, MMP3, FTH1, AGR2, DCT, UBL3, RTN3, SRC, HDAC9, RRAS, EIF1AY, UBE2M, CD151, KRT19, MYB, P4HA1, PECR, CHI3L2, NDUFA3,
EGR1, PDCD10, TCL1A, PNKP, CSRP1, ACTG2, MLF1, KYNU, CD48, SERPINE2, ARHGAP22, SERPINA3, NAMPT, FUCA1, ACTA2, AP3S1, MMP12, NPC2, BSPRY, ABHD6, CNN1, LMBRD1, SSR4
